BRD-K77908580_entinostat_A375_24_h_0.04_um
Homo sapiens, Harmonizome dataset LINCS L1000 CMAP Signatures of Differentially Expressed Genes for Small Molecules

Set type: small molecule perturbation
Association: gene-small molecule associations by differential expression of gene following small molecule perturbation
Measurement: gene expression by L1000 assay

Increased expression (39):
- 1060P11.3
- ABCG2 (ATP binding cassette subfamily G member 2 (JR blood group))
- ADIRF (adipogenesis regulatory factor)
- AKAP12 (A-kinase anchoring protein 12)
- ALDH1A3 (aldehyde dehydrogenase 1 family member A3)
- ANXA1 (annexin A1)
- APOB (apolipoprotein B)
- BTG3 (BTG anti-proliferation factor 3)
- CAV1 (caveolin 1)
- CAV2 (caveolin 2)
- CDC42 (cell division cycle 42)
- CFLAR (CASP8 and FADD like apoptosis regulator)
- CSRP1 (cysteine and glycine rich protein 1)
- DOCK4 (dedicator of cytokinesis 4)
- EFNA1 (ephrin A1)
- EFNB2 (ephrin B2)
- EPAS1 (endothelial PAS domain protein 1)
- EPHA3 (EPH receptor A3)
- FOLR1 (folate receptor alpha)
- GULP1 (GULP PTB domain containing engulfment adaptor 1)
- HOXA5 (homeobox A5)
- ID3 (inhibitor of DNA binding 3)
- IL1R1 (interleukin 1 receptor type 1)
- LAPTM4B (lysosomal protein transmembrane 4 beta)
- LGALS3 (galectin 3)
- LIMCH1 (LIM and calponin homology domains 1)
- MT1E (metallothionein 1E)
- NLRP2 (NLR family pyrin domain containing 2)
- NNMT (nicotinamide N-methyltransferase)
- NQO1 (NAD(P)H quinone dehydrogenase 1)
- NR1H2 (nuclear receptor subfamily 1 group H member 2)
- PRKACB (protein kinase cAMP-activated catalytic subunit beta)
- RBP1 (retinol binding protein 1)
- SCGB1A1 (secretoglobin family 1A member 1)
- SERPINE2 (serpin family E member 2)
- TFPI (tissue factor pathway inhibitor)
- TFPI2 (tissue factor pathway inhibitor 2)
- TGM2 (transglutaminase 2)
- TMSB15A (thymosin beta 15A)

Decreased expression (23):
- ABAT (4-aminobutyrate aminotransferase)
- ADAM28 (ADAM metallopeptidase domain 28)
- ADI1 (acireductone dioxygenase 1)
- BEX1 (brain expressed X-linked 1)
- BLCAP (BLCAP apoptosis inducing factor)
- CALB1 (calbindin 1)
- CD36 (CD36 molecule (CD36 blood group))
- CDKN1B (cyclin dependent kinase inhibitor 1B)
- CLPX (caseinolytic mitochondrial matrix peptidase chaperone subunit X)
- FAM30A (family with sequence similarity 30 member A)
- FHL1 (four and a half LIM domains 1)
- FXYD3 (FXYD domain containing ion transport regulator 3)
- GJA1 (gap junction protein alpha 1)
- GLUD1 (glutamate dehydrogenase 1)
- GREM1 (gremlin 1, DAN family BMP antagonist)
- H2AC6 (H2A clustered histone 6)
- H2BC5 (H2B clustered histone 5)
- OBSL1 (obscurin like cytoskeletal adaptor 1)
- PAN2 (poly(A) specific ribonuclease subunit PAN2)
- PSMG1 (proteasome assembly chaperone 1)
- SLC2A10 (solute carrier family 2 member 10)
- ZFP36L2 (ZFP36 like 2 zinc finger CCCH-type)
- ZIC1 (Zic family zinc finger 1)
